# DYNLL1

Organism: Homo sapiens
Source: Harmonizome dataset CM4AI KOLF21J CRISPRi Gene Perturbation Atlas
Set type: gene perturbation
Association: gene-gene perturbation associations by differential expression of gene A following perturbation of gene B
Measurement: gene expression by RNA-seq

dynein, light chain, LC8-type 1. Cytoplasmic dyneins are large enzyme complexes with a molecular mass of about 1,200 kD. They contain two force-producing heads formed primarily from dynein heavy chains, and stalks linking the heads to a basal domain, which contains a varying number of accessory intermediate chains. The complex is involved in intracellular transport and motility. The protein described in this record is a light chain and exists as part of this complex but also physically interacts with and inhibits the activity of neuronal nitric oxide synthase. Binding of this protein destabilizes the neuronal nitric oxide synthase dimer, a conformation necessary for activity, and it may regulate numerous biologic processes through its effects on nitric oxide synthase activity. Alternate transcriptional splice variants have been characterized. [provided by RefSeq, Jul 2008] (NCBI Entrez Gene Database, 8655)

Increased expression (202):
RBP4, PDZD9, PDYN, UGT1A8, SCGB3A1, IGFL4, SLC6A2, NAPSA, XPNPEP2, NTRK1, HNF4A, GUCA1C, HBA2, ATP13A4, IZUMO1, PCDHA2, PCDHA7, PRB4, OLFM4, MT1HL1, RNASE2, CCDC83, CCDC87, PRR22, THEMIS,
TNFSF4, ETV2, SPHK1, MRC1, JCHAIN, MUC22, FAM180A, TRIM40, KHDC3L, LRRC10B, MS4A15, ADGB, LTBP2, CLEC3B, PNLIPRP1, ALX4, ST6GALNAC1, PLG, SLC7A13, SEPTIN14, H1-6, TENT5A, G6PC1, CLXN, VXN,
CLEC20A, LOC124902436, OOSP4B, PRRT1B, NR4A1AS, EPCIP, ADGRG3, DUSP9, ZSWIM2, HPR, CBLN2, NHLRC4, TLR4, MYH13, MYH15, SLC12A3, MS4A13, TACR2, C9, FGFBP1, ARMC12, LRRC73, GDF7, FOXC1, LOC124905976,
TEKTL1, WFDC13, CERKL, DQX1, VWA7, TBC1D26, CYP26B1, ABCA13, PXT1, RNF222, SH2D1B, RHAG, CHAD, PTCRA, FAM135B, VWA3A, TAT, CCDC179, CT55, NOG, KLHL1, MYF6, KLHL6, CYSLTR1, GLOD5,
WFIKKN2, SLC6A12, DYTN, ENTPD8, URAD, CHRNA1, HLA-DQA1, AMIGO3, IL33, TYR, GRAP2, SERPINB2, NLRP3, MROH2A, LKAAEAR1, CPN2, MRGPRX3, ABRA, PSD2, HPGDS, GOLGA8K, ART4, MOBP, CCNI2, IFNE,
ANGPTL6, SLC6A20, ITGB3, C1orf185, SLC17A8, GPR61, ZNF708, SMTNL1, OTP, HAS2, FABP6, SVOPL, ADARB1, PPP1R1C, CARM1, PLPPR5, IFITM1, ABHD13, CHRDL1, TXK, HSPA2, FKBP11, RPL41, MUC4, OLFM3,
DHRS2, KDR, ZNF341, GPRASP3, TUBB1, MMP20, NCSTN, PRIMA1, MUSTN1, ABCC11, NRSN1, SNAI2, FAM174B, TMEM167B, LGR5, TMC6, MICAL1, GOLGA6L9, SARS2, CHML, TMSB10, APELA, CRYGS, OVOL3, USP49,
SUCLA2, PCDHB4, UBE2D2, NACA2, EIF4G2, POLE2, SLC33A1, EIF2B2, SLC9C1, CTNNBL1, MROH8, PLEKHH2, EFCAB11, RABEP1, PRCP, ABCD1, EPHB4, DDX54, PABPC5, BRK1, NDUFA10, SHBG, TM9SF1, STARD9, ST13,
CA13, THUMPD3

Decreased expression (110):
RAD9B, MRAP, ADH6, OTOA, PNMA8B, ADAM28, CITED1, ITPRID1, GPER1, COL15A1, OR9H1, LPA, PAX6, TRPM2, FGF18, RGPD6, GNLY, IL4I1, SMIM45, RNF227, CCN3, LMNTD2, SRPK3, XKR3, DYNAP,
CNTFR, CNOT6, P2RY2, IL12A, SLC7A9, NAT2, GFY, CFAP47, IFI35, ILDR2, CLRN1, RIIAD1, ZNF541, OCM, HLA-DOB, IGF2BP2, UTP6, ADAMTS6, NAP1L5, HNRNPA2B1, NLRX1, SPEN, FKBP15, MYRF, C3orf49,
KCNH4, RUNDC3A, SLC26A3, KLK1, ZFAND3, NTNG2, GALNS, GNAI1, MYG1, NTM, EID2B, CTNNAL1, CHRNB2, ERAS, ZNF285, CTC1, TENT4A, PHB2, TPCN2, NRP2, SLC2A9, PDZD7, TENT5D, LTBR, LBP,
MGAT4B, PDRG1, SLC16A8, CFAP61, SMIM10L1, DLAT, SMC1B, KCNC3, PPFIA3, SLC29A4, CISH, BRPF3, NPIPA7, FAM181B, EVL, HSPB2, HTR1E, ADM5, PTPN22, SCN3B, ZNF491, GPX2, IFT88, MARK3, NSMAF,
MTMR8, TTC17, DNASE1, UBR5, HAUS4, MN1, MYO15B, ESRRG, SIPA1L2, SEMA7A
